# Perivascular Signals Temozolomide Gelatin GSE111231 1

Organism: Homo sapiens
Source: Enrichr library RNAseq Automatic GEO Signatures Human
Set type: genes differentially expressed between conditions of a GEO RNA-seq study

Up-regulated or higher (250):
ADAMTS4 ADAMTS6 ADM ADPRHL1 ADSS1 AEBP1 AGAP1 AK5 AKR1C1 AKT3 AMPD3 ANG ANGPTL4 ARID5A ARL4C ARRDC4 ASPH ATP2A3 BMF C11orf96 C1QTNF1 CA12 CACNA2D3 CCNI CDC42EP5
CDCP1 CERS1 CFAP251 CH507-42P11.8 CHN1 CHSY1 CLIP2 CNOT8 COL5A1 COL6A2 COL7A1 CPED1 CRISPLD2 CSNK1E CSPG4 CXCL8 CYP1A1 DENND3 DIAPH2 DNAJB2 DPYSL4 DUSP5 EDN1 EEIG2 EGLN3
EIF1 ELL2 ETS1 ETS2 ETV3 F3 FAM117B FAM162A FAP FARP1 FBLN7 FGF11 FOXO3 FOXQ1 FSTL1 FSTL3 G0S2 GABBR2 GADD45B GAPDH GDNF GFPT2 GLIS3 GLRX GLUL
GPR176 GRAMD1A GREM2 HCFC1R1 HDAC3 HIVEP2 HLA-A HLA-B HLA-E HS3ST3A1 HS3ST3B1 HSPG2 ICAM1 ICAM5 IER3 IGF1R IGF2BP2 IKZF2 IL32 IL4R INHBA INSC IRAK3 ITGA5 ITGB3
JAM2 JARID2 JDP2 KCNE4 KCTD11 KDM5B KDM6B KDM7A KHNYN KIRREL1 KLF11 KLF9 KLHL36 KRTAP1-5 LAMB3 LAYN LBH LIMS1 LMAN1 LMCD1 LOX LOXL2 LOXL3 LRIG1 LRRC32
MAFF MAFK MAML2 MARCKS MCL1 MGLL MME MMP1 MMP19 MMP9 MSANTD3 MT3 MTSS2 MXI1 MXRA7 MYH9 MYO10 N4BP2 NATD1 NAV1 NBL1 NCOR2 NEFM NFIL3 NKD2
NOP53 NPR3 NR4A3 NR5A2 NRCAM OPN3 OSBPL5 OSMR P3H2 P4HA1 P4HA2 P4HB PAG1 PAMR1 PANX1 PAQR7 PER1 PGM2L1 PHF21A PIK3CD PKIG PKN1 PLOD1 PLOD2 POFUT2
POU6F1 PPP1R3B PRDM1 PTGS1 PTPN12 PTPRF PYGL RAB3B RARB RCAN1 RELB RFX8 RHBDF2 RIOK3 RNF175 ROS1 RP11-153M7.3 RPLP0P2 RUNX1 SAT1 SEC14L2 SEMA4B SEMA5A SERINC2 SERPINB2
SERPINE1 SERPING1 SH3PXD2A SH3RF3 SHC3 SLAMF8 SLAMF9 SLC16A6 SLC25A42 SLC2A1 SLC2A3 SLC39A14 SLC6A8 SMAP1 SNTA1 SPHK1 STC1 STC2 STK35 STON1 SUSD6 SYT7 TBX3 TCEAL7 TGFB1I1
THBS2 TLR2 TM4SF1 TMEM132B TMEM47 TNC TNFAIP3 TNS1 TREM1 TRPC4 TRPM8 TSC22D3 TSKU TSPAN13 TXNIP UBXN6 UST VASN VIM VWA1 WDR45B ZDHHC9 ZEB1 ZFP36L1 ZSWIM5

Down-regulated or lower (250):
ABCC2, AC009336.19, ADAMTS15, ADGRF4, ADGRG1, ADI1, ADORA2B, AGFG2, AIF1L, AIFM1, AIMP2, AKR1B1, ALDH1A3, ALDH3A2, ALG1, ANXA1, AP1S1, APOBEC3B, ARHGAP26, ARL6IP1, ASF1A, ASPM, ATP6V0E2, AURKA, B3GLCT,
B4GALNT1, BRCA1, C5AR1, CAP2, CAPRIN2, CARD10, CASP8AP2, CCDC136, CCDC9B, CCNB1, CD58, CD74, CDC20, CDC42EP4, CDH2, CEND1, CENPF, CEP55, CHAF1A, CHI3L1, CHRDL1, CHST1, CIITA, CLCF1, CLCN4,
CLU, COL21A1, CRYBG1, CSF1, CTSD, CYB561, CYP1B1, DAW1, DBF4B, DDX39A, DDX5, DEPDC1, DHX29, DNM1, DOCK3, DPY19L1, DUXAP8, DUXAP9, ECT2, EHD1, EIF5, ENC1, EPHA2, EPHX1, ETV1,
EVI2B, FAIM, FAM217B, FAM86DP, FGD3, FOXG1, FPR1, FUT8, G6PD, GALNT9, GATA6, GDF5, GINS3, GLIPR1, GPAT3, GPD2, GRWD1, HHIPL2, HKDC1, HLA-DMA, HLA-DMB, HLA-DPA1, HLA-DQB1, HLA-DRA, HLA-DRB1,
HMGN2, HMMR, HNMT, HNRNPM, HNRNPR, HPCAL1, HSPA1B, HSPB8, HSPH1, ID1, ID3, IFI30, IFI44L, IL31RA, INKA2, INTS7, IRS1, JADE2, KCNN4, KCTD4, KIF14, KIF18A, KIF20A, KIF20B, KIF7,
KRI1, KRT80, KYNU, LBR, LDLRAP1, LIMK1, LMNA, LMNB1, LRRN3, LTBP3, LTV1, MAPKAPK3, MAT2A, MCM3, MCM4, MCTP1, MILR1, MMP3, MRPL38, MSRA, MTA2, MTRR, MYEOV, MYH15, NAPA,
NBPF1, NCOA5, NEO1, NETO2, NGF, NMNAT2, NQO1, NRG2, NSUN2, NT5C2, P2RX6, PARPBP, PAXIP1, PCYT2, PEG10, PHF23, PHTF1, PIK3R3, PLEKHA6, PLEKHG4, PLK1, PLPP4, PLXNA2, PLXNA4, PNPO,
PREX1, PRPF19, PRUNE2, RAB27B, RAB7B, RANBP6, RANGAP1, RBL1, RBM47, RECQL4, RFX5, RNF25, RNF34, RP11-212D19.4, RPS6KA1, SACK1D, SALL1, SAPCD2, SCARA3, SCLY, SCN7A, SEMA3B, SEPHS2, SFPQ, SH3RF2,
SHISAL1, SKA2, SKP2, SLC20A1, SLC25A30, SLC38A1, SLC4A2, SLC6A17, SLC7A11, SMC4, SNED1, SP140, SPECC1, SPP1, SPTLC3, SRSF2, SRSF6, STAC2, STX1A, STX3, SVIL, SYT13, SYT14, TACC3, TBC1D8,
TBX18, TCF7, TIGAR, TIMP4, TJP2, TLR4, TMEM100, TMT1A, TMT1B, TMX2, TPX2, TRA2B, TRIM24, TRIM47, TRMT10C, TRPA1, TXNRD1, UBTF, UTP14A, VANGL1, XRCC2, ZMPSTE24, ZNF367, ZNF37A, ZNG1F

Study: GSE111231
